Gene set: OGFOD3
Species: Homo sapiens
Database: Harmonizome dataset CM4AI KOLF21J CRISPRi Gene Perturbation Atlas
Description: 2-oxoglutarate and iron-dependent oxygenase domain containing 3.  (NCBI Entrez Gene Database, 79701)
Set type: gene perturbation
Association: gene-gene perturbation associations by differential expression of gene A following perturbation of gene B
Measurement: gene expression by RNA-seq

Increased expression (261):
CFHR3, CCL5, ADAM33, OLIG2, ASB12, SHCBP1L, KCNRG, TRPV3, ADAMTSL2, ABCG4, GUCY2F, OSR2, DRICH1, NCF1, SLC6A18, IL11RA, DNAJC5B, SLC5A7, ADAMTS9, HEATR9, CD1D, JUNB, TMEM151A, HES7, CPB2,
LONRF3, DNAH2, PRSS22, PITX3, PITX2, AMPD1, NLRP8, LPO, ZNF648, MYOZ2, TCN1, FAM9C, IL18R1, HIC1, HEPHL1, HBZ, B3GNT3, ZAP70, UBE2NL, PAX5, ATP1A4, SPX, CRYAA, SERTM1, TMEM156,
MS4A6E, LRTM3, RTL5, H1-6, PHF24, PTH1R, RAG2, ROPN1B, HTRA4, FRG2C, TAF9B, RSPH4A, WDR97, ELOA2, H2BW1, SCPPPQ1, OR1R1, CIMIP4, LRRC8C-DT, IFT70A, TMA7B, H3C13, H4C15, SPAAR, CLEC20A,
PIRT, MAGIX, FAM178B, IDO2, CKM, NXPE4, ITK, CLDN5, CCDC17, PTPRC, ZNF436, FAM153A, ULBP1, ZNF575, PDZK1IP1, GATA1, GDF6, TAS1R1, PCK1, MS4A13, SPDYC, C6orf118, C1QL3, RNF113B, NHLRC4,
FAM3D, KRT15, CLDN34, POF1B, NMBR, GPR12, BTNL9, ARR3, CRYBB2, GOLGA6B, TCEA3, PCDH12, ARHGAP20, CLEC7A, RPA4, PDCL2, LRRC46, KCNA1, CCL27, TSPAN19, KCNK3, ADAM8, CALHM3, TAT, IL40,
IL19, SLC22A24, PRTN3, MDGA1, FSHR, ITGB7, SHISA8, BAHCC1, CD27, HMGCS2, MYLK2, HMGB4, MAB21L1, FIBIN, CCDC27, ZNF703, ODF1, SCNN1B, MFSD6L, GOLGA8T, KCNJ16, PXT1, ADGRF4, POU3F3, TMIGD3,
TBC1D26, HOXA10, OR52N4, NUTM2B, PRRX1, RGR, PLA2G2A, IL12A, MLC1, CNR2, GBX2, BATF2, DMRTC1, BIN2, FKBP1C, CCDC177, STMND1, EVI2A, LCP1, ZBED6, GLYCTK, ATG9B, C19orf73, NUDC, OMD,
STAG2, PABIR1, FGF8, TULP2, TMC2, HSBP1L1, C11orf87, NEURL2, ITIH2, RAB3GAP1, CTSD, TMEM170B, CBLB, ART3, NYAP1, GPN2, NPTXR, CTSV, DOK1, NBPF14, OXSR1, PYGO1, KAT6A, GCNA, LIPT2,
RSPH3, ZCCHC17, VSTM5, RAB27A, SETBP1, DAP3, ANP32E, SP1, MON1B, PAQR4, TRAM1, TPPP, APBB3, RARRES1, MXI1, RNF187, C1orf210, SLC27A5, NAA60, ERO1A, TULP4, RPUSD1, LRIG1, GRIN2D, MTFMT,
STRBP, GID8, CHCHD4, PRKAB2, BBOX1, SLC30A9, POLR2G, SORCS3, CEP104, TMEM163, SGSM3, ABCC5, TOR1B, IAH1, STS, NSMF, FOXN2, B4GALT5, MSANTD7, ZNF48, PAK1IP1, ZNF385B, PALD1, RPS14, FREM1,
FAM169A, CROT, OR3A2, COPS8, FNIP2, GNL3L, FLCN, SELENOF, STYK1, ZDHHC4, PRKCD

Decreased expression (98):
ARSL, TMEM213, DNAAF3, VAMP5, ADAM12, SPOCK2, MS4A4E, BTN1A1, TNNI1, SLA2, ARHGEF15, ZNF365, AIPL1, NLRP2, SHISA3, CD248, MST1R, ABLIM3, SPATA20, LOXHD1, PARVG, FGR, SAMD11, RBM46, NHLRC1,
DHH, S1PR5, IL11, ENTPD3, CBLN3, ZBTB22, RNPEPL1, NAT1, PCSK2, BMPER, RABGAP1, TSEN34, CDC14B, ZFAND2B, BAIAP2L2, SYT12, ID1, CNN2, ACSF2, ZNF488, ZNF608, BAZ2B, MED23, CHRNA3, CD9,
NRIP2, OPLAH, TNFRSF11B, FGD3, CPA6, BAG4, ZNF865, KRTCAP3, PTCD2, RNF20, RASSF9, FLNC, CCDC74B, KMT2E, EPHA3, ARHGAP18, CFL2, ZNF324B, GLUD1, POLR1C, DGKB, ACSL3, CD72, ATP6V1G2, SARS2,
GRAMD2B, C1QTNF7, NTF4, SGCZ, KIF23, VCPKMT, CNOT4, ONECUT2, VCF1, SLC25A29, TGFBR1, FBXO5, RPP30, PDGFA, GORASP1, DFFA, NUDT19, HNRNPLL, THAP12, CCS, AKAP12, UBE2M, RABL3
